Organism: Homo sapiens
Source: Harmonizome dataset NIBR DRUG-seq U2OS MoA Box Gene Expression Profiles
Set type: drug perturbation
Association: gene-drug perturbation associations by differential expression of gene following drug perturbation
Measurement: gene expression by RNA-seq

Increased expression (1):
- SPCS1 (signal peptidase complex subunit 1)

Set: AA-58-BW57_1uM
Dose=1uM, Niguldipine, Adrenergic receptor modulator;Calcium Channel Blockers targeting ADRA1B, CACNA1I, CACNA1H, CACNA1G (Novartis, 1236)
Link: https://pubchem.ncbi.nlm.nih.gov/compound/1236
